Gene set: AZD1390_SW 1088
Species: Homo sapiens
Database: Harmonizome dataset Tahoe Therapeutics Tahoe 100M Perturbation Atlas
Description: AZD1390 perturbation in SW 1088 cell line (Tahoe Therapeutics)
Set type: drug perturbation
Association: gene-drug perturbation associations by differential expression of gene following drug perturbation
Measurement: gene expression by RNA-seq

Increased expression (100):
- COL6A3 (collagen type VI alpha 3 chain)
- IGFBP3 (insulin like growth factor binding protein 3)
- GAPDH (glyceraldehyde-3-phosphate dehydrogenase)
- MYH9 (myosin heavy chain 9)
- ELL2 (elongation factor for RNA polymerase II 2)
- ARRDC3 (arrestin domain containing 3)
- SMAD3 (SMAD family member 3)
- MYOF (myoferlin)
- FLNA (filamin A)
- SLC6A6 (solute carrier family 6 member 6)
- CALR (calreticulin)
- MT2A (metallothionein 2A)
- NDRG1 (N-myc downstream regulated 1)
- HDLBP (high density lipoprotein binding protein)
- AP3B1 (adaptor related protein complex 3 subunit beta 1)
- AHNAK (AHNAK nucleoprotein)
- MAP1B (microtubule associated protein 1B)
- CYP1B1 (cytochrome P450 family 1 subfamily B member 1)
- ACBD3 (acyl-CoA binding domain containing 3)
- EEF2 (eukaryotic translation elongation factor 2)
- P4HA1 (prolyl 4-hydroxylase subunit alpha 1)
- COL6A2 (collagen type VI alpha 2 chain)
- LOC112694756 (uncharaterized LOC112694756)
- NRXN3 (neurexin 3)
- HSP90AA1 (heat shock protein 90 alpha family class A member 1)
- ITGB1 (integrin subunit beta 1)
- ERRFI1 (ERBB receptor feedback inhibitor 1)
- MKI67 (marker of proliferation Ki-67)
- STC1 (stanniocalcin 1)
- ITGA3 (integrin subunit alpha 3)
- ITGA2 (integrin subunit alpha 2)
- LDHA (lactate dehydrogenase A)
- ARB2A (ARB2 cotranscriptional regulator A)
- YWHAQ (tyrosine 3-monooxygenase/tryptophan 5-monooxygenase activation protein theta)
- CRIM1 (cysteine rich transmembrane BMP regulator 1)
- NFE2L2 (NFE2 like bZIP transcription factor 2)
- HYCC1 (hyccin PI4KA lipid kinase complex subunit 1)
- HUWE1 (HECT, UBA and WWE domain containing E3 ubiquitin protein ligase 1)
- ENO1 (enolase 1)
- MEF2A (myocyte enhancer factor 2A)
- DDX5 (DEAD-box helicase 5)
- ESYT2 (extended synaptotagmin 2)
- BACE2 (beta-secretase 2)
- TUBB (tubulin beta class I)
- SLC4A7 (solute carrier family 4 member 7)
- FRMD6 (FERM domain containing 6)
- AKAP9 (A-kinase anchoring protein 9)
- CLTC (clathrin heavy chain)
- NAMPT (nicotinamide phosphoribosyltransferase)
- KLF7 (KLF transcription factor 7)
- NEK7 (NIMA related kinase 7)
- PTPN1 (protein tyrosine phosphatase non-receptor type 1)
- PLEC (plectin)
- PJA2 (praja ring finger ubiquitin ligase 2)
- ATP13A3 (ATPase 13A3)
- ABLIM3 (actin binding LIM protein family member 3)
- HSPA5 (heat shock protein family A (Hsp70) member 5)
- MARCHF6 (membrane associated ring-CH-type finger 6)
- HPCAL1 (hippocalcin like 1)
- RPL3 (ribosomal protein L3)
- SMURF1 (SMAD specific E3 ubiquitin protein ligase 1)
- CD44 (CD44 molecule (IN blood group))
- TPR (translocated promoter region, nuclear basket protein)
- HSP90B1 (heat shock protein 90 beta family member 1)
- KCNMA1 (potassium calcium-activated channel subfamily M alpha 1)
- ACTN1 (actinin alpha 1)
- THBS1 (thrombospondin 1)
- AOPEP (aminopeptidase O (putative))
- NIBAN2 (niban apoptosis regulator 2)
- CALU (calumenin)
- SHB (SH2 domain containing adaptor protein B)
- DST (dystonin)
- SLC7A11 (solute carrier family 7 member 11)
- DDIT4 (DNA damage inducible transcript 4)
- TIPARP (TCDD inducible poly(ADP-ribose) polymerase)
- ARL6IP1 (ARL6 interacting reticulophagy regulator 1)
- SPTBN1 (spectrin beta, non-erythrocytic 1)
- SERBP1 (SERPINE1 mRNA binding protein 1)
- SETD5 (SET domain containing 5)
- KPNA4 (karyopherin subunit alpha 4)
- ETS1 (ETS proto-oncogene 1, transcription factor)
- ITPR3 (inositol 1,4,5-trisphosphate receptor type 3)
- RPS6KA3 (ribosomal protein S6 kinase A3)
- HSP90AB1 (heat shock protein 90 alpha family class B member 1)
- ANXA5 (annexin A5)
- MYO9B (myosin IXB)
- EMP1 (epithelial membrane protein 1)
- EIF4A2 (eukaryotic translation initiation factor 4A2)
- TSC22D1 (TSC22 domain family member 1)
- YME1L1 (YME1 like 1 ATPase)
- CNOT4 (CCR4-NOT transcription complex subunit 4)
- FAM133B (family with sequence similarity 133 member B)
- UBE2H (ubiquitin conjugating enzyme E2 H)
- FNDC3B (fibronectin type III domain containing 3B)
- EREG (epiregulin)
- PIK3R1 (phosphoinositide-3-kinase regulatory subunit 1)
- GOLGB1 (golgin B1)
- LAMB1 (laminin subunit beta 1)
- LOXL2 (lysyl oxidase like 2)
- LNPEP (leucyl and cystinyl aminopeptidase)

Decreased expression (100):
TMSB10, CXCL8, VIM, TIMP3, F3, IL6, POTEF, PSD3, TNS3, CDH13, CADM1, MED13L, RPL35A, KAZN, LOX, TMEM158, HLA-B, TFPI, HLA-A, EGFR, SPARC, ZSWIM6, VCL, ZC3HAV1, CANX,
ANKHD1, PTMA, MAP4K4, ABL2, DTNA, PKM, ZMYND8, RPLP1, PRSS23, PDE4D, FBXO11, TPT1, PDIA3, BIRC6, PUM2, DDX17, P4HB, RPL23, SEPTIN7, S100A6, RPS6, TANC2, QKI, MTDH, RPL38,
ENO2, KTN1, RPL9, SLC6A8, AUTS2, DPYD, SEMA5A, NUFIP2, S100A9, GBE1, ZCCHC7, INTS6, TIMP2, MAP1LC3B, COL5A2, TGFBI, RPL31, SOX5, AKT3, LSAMP, AGAP1, AFF3, RPS25, RND3, ROBO1,
KDM2A, RPL34, PFN1, UBE2D2, GLS2, KDM5B, CLEC1B, RPS27A, RASAL2, ITGA5, MMP12, LIMS1, VEGFA, PCNX4, MYADM, RPS12, FRMD4A, PHLDA1, SRPK2, TSC22D2, NKTR, GNB1, TTC3, CYB5R3, RPS14
